CPC006 THP1 6H-dc-45-a2-11.1
Homo sapiens, Enrichr library LINCS L1000 Chem Pert

Set type: genes differentially expressed after treatment with a drug or compound
Resource: https://clue.io/

Up-regulated or higher (70):
FUT9, IFRD1, NRP1, FAM234B, NPR2, RETREG2, DYNC1LI2, IGF1R, MEAK7, HIC2, DEFB1, COL19A1, COPZ1, ELL, HTRA1, KIR2DS4, IGFBP1, NUP214, TMEM161A, IMPG1, ESR1, IMPDH1, PTMA, HAX1, ANXA2P2,
CD4, CNOT7, AP2S1, GUF1, CPNE3, PGAM1, REEP4, ADARB1, CLCNKB, TMEM258, GRIN1, HFE, APOOL, CRB1, IGKC, ANK2, SNHG20, EIF2S2, BRD4, PPFIBP2, IGHA1, HBB, ADCY2, ANXA2P1, ARPC4,
ISYNA1, AKAP8, SPICE1, PPIA, MAPRE3, TNPO2, RPS16, LHX1, PDE4DIP, SIGLEC8, KCNA2, TMPRSS3, PRKX, KLK13, NR3C1, TAFAZZIN, DTL, NPR3, IFNGR1, ATP5F1D

Down-regulated or lower (45):
CNOT6, CALHM2, CBX8, PIK3C2B, CETN3, CAPRIN1, EML3, APOE, CYP2A6, AMPD3, IL16, C19orf53, RAD9A, ADGRE5, EIF1AX, COPS2, IKBKE, DAXX, PIN1, IKBKB, CCL17, GATA3, CPNE3, FCER1G, CNGB1,
PFKL, GRK3, TSPAN4, ASIC3, AIMP2, CRIPT, ESRRA, DFFB, PNLIPRP1, CACYBP, AIM2, CATSPERZ, EAF2, PLSCR1, SCP2, ANKRD10, KLHL21, CD68, NOTCH1, PPP1R13L
